Set: RPS6KA2 knockdown 96h HEPG2
Species: Homo sapiens
Database: Enrichr library L1000 Kinase and GPCR Perturbations
Set type: genes differentially expressed after knockdown, knockout, mutation or overexpression of the named gene
Resource: https://clue.io/

Up-regulated or higher (300):
SLC6A11, SIRT4, HTR7, CFP, LOC155060, PTH, WIF1, PLA2G4A, CIITA, ST3GAL4, LMTK2, CDO1, CANT1, PYCARD, ZNF529, TACR1, NLGN3, MSX2, LINC00588, FAM182B, C1QTNF1, LOC647070, ZPR1P1, TTC22, UBXN2B,
MCF2, DFFB, TSBP1, TRPM1, C2CD3, KLRA1P, PHF7, MGC13053, RHO, CLCA3P, ZNF771, TBC1D31, POU3F2, TNNI3K, ARHGEF7, ZNF674, ENTPD1, PLP1, ACOXL, USP49, MAGIX, IFT38, PIK3R5, VENTXP1, UBA1,
DDX49, METTL8, DECR1, CCL24, RCE1, APRT, GRIP1, HOXB8, PCDHGA1, LOC100507164, KCNB2, MLLT1, USP2, ACO2, VENTX, PROZ, KRTAP2-4, EPCIP, MCF2L2, FASTKD3, SIM1, CFAP410, CDY1, NBR2, BBC3,
PRPS1L1, SCN9A, KNL1, LBX1, PSORS1C1, RLBP1, GSC2, LRRC3, KRT4, PDX1, KCNJ14, TNP2, ICAM3, CNGA3, ELOA2, RAD52, CPN2, FBXO11, RARS1, TEF, ADCYAP1R1, ANKRD36BP2, RARRES2, MYRF, OR7C1,
CELF3, EPM2A, ADGRL3, TRGV5, OGT, NYX, GRIK1, TRIM62, ATP10A, RFX1, CDKL3, TSPAN2, PRKACG, KIR3DL1, TIAM2, TLE6, GALR2, BLK, ZPBP, CRYBB2P1, PAPOLB, SPO11, NPVF, CORT, REG1CP,
MYO7B, RAVER2, RARS2, FKBP6, ANAPC2, CHRM2, TTC21B, SCARB1, MSTN, TEX12, NOP14-AS1, STATH, ODF2, FMO6P, PDE9A, TAF1, ARL4C, RUFY1, ZNF355P, LINC00837, CES1P1, NOVA1, EMC2, ACE, SPATA1,
OTC, GIPR, PPARD, SOX18, GPR6, NOL12, CCL17, NUDT7, LGALS13, CLEC2D, PTPRF, CRB1, NOX3, TECTA, PEX5L, CCDC40, SOCS7, RPN2, ZKSCAN4, SORBS3, DTX3, SRCAP, THOC5, IL23A, TRPC5,
FAAH, CHRD, GRM7, PSMC3IP, KIF24, MGAT4A, ARSD, LY6G6E, PAK5, ADRA1A, DNAL4, RBM10, DDX4, ADAMTSL2, SSX7, IMPG1, BPHL, TEFM, USP53, TH, ZNF440, TSSK2, ARHGAP28, WSCD2, SPIDR,
MUC8, NPHP1, DUX4L8, FSCN2, GPR4, TNR, AKAP4, SMR3A, MUC5AC, SPRED2, DNAAF11, GRM5, SPICE1, FNDC8, PCDHGA8, INSL6, MYCN, S1PR5, RPE65, VCAM1, DOC2B, EXOC7, MRPS16, SCN8A, KLHL35,
ACTL7B, MYO3A, GPR85, ZFP2, PYY, ZMYM5, TAS2R3, ARMC1, KANSL3, GLRA3, FAM182A, ASB4, HIC1, GK2, KLK15, TBKBP1, BRINP1, GRK4, PCDHA6, DNAJA3, GRM3, CNOT4, GGA1, EPN2, GRM4,
MTMR10, AMACR, RPS11, ZNF711, NCAN, ITGA9, RADX, MTMR7, GP1BB, PQBP1, CHRNE, SLC26A1, PRM1, DDR1-DT, SEPTIN6, AVPR2, AP4E1, CDX4, GFRA1, MDH2, ACTL7A, TTTY2, ELAVL3, PPY2P, ALDH7A1,
POU6F2, CCAR2, SHANK1, FBXO4, PTGES3, TMEM143, GNPTAB, SIGLEC8, TTC38, GCM2, NALF2, CDH15, FMNL1, TRMT44, FAM3A, CD44, HRH4, MTRF1, PCDHGA11, SPIN2A, KLHL4, EXOC6B, H4C7, MLNR, OMG

Down-regulated or lower (299):
ABI2, ACKR2, ACLY, ACTB, ACTR1B, ADAP1, ADD2, ADGRE5, ADRA2A, ALOXE3, ANGPTL7, ANKEF1, ANP32A, ANP32CP, ANP32E, ANXA7, APBB1, APOL1, APPBP2, ARF1, ARID4A, ART3, ASXL1, ATF7IP, ATP2B4,
ATXN3, AVL9, B4GALT2, BCOR, BCORL1, BLVRA, BTN2A3P, BUB3, C2CD5, CACNG1, CAMK2G, CARD10, CATR1, CCDC9, CCND3, CCNP, CD36, CDC42BPA, CDC42EP4, CDIPT, CDK19, CEMIP2, CENPN, CHEK2, CHIA,
CHRNA4, CHRNA9, CLASP2, CLCN1, CLDN4, CNKSR1, CNTNAP2, COL13A1, COL8A1, COLGALT1, COQ3, CRH, CRHR2, CTF1, CYP2A6, DDX24, DDX54, DIDO1, DNM1L, DNM2, DNMT3B, DNTTIP2, DROSHA, DSCAM, DUSP3,
DUSP6, EAPP, EEF2, EIF3A, EIF3B, ELOVL1, ENTPD2, ESD, FAM13A, FAM168B, FAM66D, FASTKD4, FAT1, FKBP14, FKBP1A, FOLR1, FRMD1, FXR2, GAL3ST1, GAPDH, GCNT1, GLB1, GLP1R, GNS, GPR35,
GRAP2, GTF2A2, GUCA1B, HCN2, HDGF, HERC3, HKDC1, HLA-DRB4, HMGB1, HOXA3, HOXB7, HOXC5, IFNA16, IGSF1, IKZF4, IL13, IMPDH2, IST1, JAK3, KANK1, KAT5, KCNC4, KCNJ15, KDELR2, KDM4C,
KIF16B, KIR2DL2, KLK14, KLRD1, KRT38, KSR1, LARP6, LGALS13, LGALS2, LGALS3BP, LIF, LIMK1, LZTR1, MACF1, MAFK, MAP7D1, MBNL1, MCM6, MED8, MEP1A, MERTK, MGAM, MIA2, MICU1, MLEC,
MRPS34, MSH6, MTDH, MTREX, MUS81, MVP, MYO1A, NAA15, NCKIPSD, NEDD4, NPAS1, NPLOC4, NPY1R, NRDC, NRF1, NRG1, NSA2, NUP107, NUP205, OASL, OGG1, OPRL1, OSBPL10, OTOF, OVOL2,
PAQR5, PARP6, PAXIP1, PDE6H, PFDN2, PGRMC1, PI4K2A, PIGB, PIK3CG, PLA2G2E, PLCD1, PLS3, PLXNA2, PMF1, PMS2P2, PNPLA6, POLR2C, PPL, PPP1R11, PPP4R2, PSMD1, PTGDR2, PUM1, PVR, PYGB,
RAC1, RAF1, RBM17, RBM25, REC8, RFX7, RHOBTB3, RNASE1, RNF41, ROR1, RPA2, RPIA, RPL10L, RPL13A, RPL15, RPL21, RPL26, RPL27, RPL29, RPL9, RPN1, RPS16, RPS24, RPS27A, RPS3,
RPS4X, RRP15, S100PBP, SACM1L, SCN5A, SEC23IP, SEC24C, SEMA7A, SERGEF, SF1, SGF29, SH3GL1, SHPK, SIDT2, SLC15A2, SLC17A3, SLC5A12, SLC6A7, SLC9A5, SMPD1, SNRPB2, SNRPE, SOX14, SPAG7, SPEN,
SRF, SRP54, SSTR5, ST6GALNAC2, STAT2, STMN1, STOML1, SULT4A1, SUV39H2, TCERG1, TCL1B, TCL6, TEX10, THOC2, THRA, TIGD6, TIMELESS, TLCD3A, TMCO1, TMEFF1, TMEM11, TMPRSS15, TNFSF9, TNIK, TNMD,
TNPO3, TRMT11, TUBA1A, UBA6, UBE3C, UBOX5, UEVLD, URM1, VCL, VDAC1, VPS51, WASF3, WDR43, WDR77, XRCC4, YEATS2, ZFHX2, ZMIZ2, ZNF106, ZNF267, ZNF3, ZNF318, ZNF358, ZWILCH
